Organism: Homo sapiens
Source: Harmonizome dataset PerturbAtlas Signatures of Differentially Expressed Genes for Gene Perturbations
Set type: gene perturbation
Association: gene-gene perturbation associations by differential expression of gene A following perturbation of gene B
Measurement: gene expression by RNA-seq

Increased expression (100):
FN1 CCN2 PID1 SERPINE1 SERPINE2 IER3 DCBLD2 PTGES H2AC6 EPAS1 CSRP1 TES CNN2 LBH NT5E LUM PLK2 STC2 TNFAIP8 AOX1 TPM4 TPM1 ZNF185 MFAP5 BCAR3
ABCC3 C3 IL7R PICALM TBC1D2 CCND1 THBS1 KRT80 DUSP4 DUSP1 ADGRG6 PHLDB2 ID1 S100P FOLR1 FRMD6 ISG15 CLDN1 SLPI NPNT CDK6 SAT1 ERRFI1 CEMIP2 KIAA0040
ITGAV DAAM1 IL18 NUPR1 EMP1 AMOTL2 AMIGO2 IGFBP7 CLIC4 CLIC3 DMD MAP2 GADD45A ITGB4 TAGLN SH3KBP1 CCNA2 CDC42EP3 OPTN GLIPR1 ALDH3A1 CD24 H1-2 EPHA2 KRT7
NEK7 WNT5A SLFN5 PRSS23 CCDC80 SDC2 SDC4 ENC1 MYL9 NCEH1 THSD4 EFEMP1 FLNB IL32 CAV1 CPE KRT17 JUN FSTL1 TNFRSF10D TGM2 ANXA1 ANXA3 GPRC5A DIO2

Decreased expression (100):
RHOV, LSS, CD74, CRABP2, TNS1, PEG10, IGFBP5, CA9, RAPSN, SCD, FADS1, DLG2, CTDSPL, NR2F1, SREBF2, FOXO4, FGFR4, SREBF1, CA12, RAB26, STARD4, ECEL1, TMT1A, CSDC2, LARGE2,
STAC2, LPIN1, SYNGAP1, PCSK9, UNC5D, MAP1A, ADRA2A, PRG4, DHCR7, TENT5A, DNM1, NFATC4, MCF2L, PLCXD3, PCOLCE, RHBDL3, COL9A3, INSIG1, SV2A, ALPI, RARG, HPDL, NIPSNAP1, TNC, ACACA,
EHMT2, MEIS1, FAM13C, IQGAP2, FOXO6, CSPG4, IL1R1, CCNG1, PRKCB, SQLE, AMER1, CD276, SLC37A4, PDE3B, VARS1, VAV3, MTUS1, DHCR24, ENO2, TPPP3, SLC25A29, LDLR, KCNG1, RNF182, CRLF1,
LAMA1, DDN, KCNIP3, QPCTL, PCDH17, CREB3L2, TSPYL4, NIPAL4, GOLIM4, MVK, FLNC, RNF150, HSD17B10, TANC2, ARPIN, IRX3, JUND, ALDOC, TUB, NAT14, NFATC2, SLC29A2, ENTREP3, LRRC58, ARAP3

Gene list: Perturb_7847_KD_PUM2_SRP166185
KD perturbation targeting PUM2 in HeLa cell line (Study accession: SRP166185) (PerturbAtlas)
